Organism: Homo sapiens
Source: CM4AI KOLF21J CRISPRi Gene Perturbation Atlas, Harmonizome

Up-regulated genes (218):
AADACL3 ACKR1 ADAM18 ADAM21 ADAMTS6 AJM1 AKR1C2 AKT1S1 ALDH3B2 ALDH4A1 ALDH8A1 ALX4 AMHR2 ANKRD2 ANKRD40CL ANKRD6 APOB AQP6 ARHGAP20 ARHGAP36 ARMCX4 ASAH2 ASGR2 B3GALT2 BCO1
BDKRB1 BRDT BSX BTG4 C13orf46 C1orf141 C1QL2 C20orf144 C20orf203 C7orf33 C9 CARD16 CCL26 CCN4 CCNA1 CD5 CIBAR2 CLCN5 CRYBB2 CSF1R CSRP3 CXCL13 CXorf65 CYP20A1 CYP3A7
CYSLTR1 DBH DEPP1 DMRTC1 DNAJC5B DOK2 DPH6 DYNAP EDEM3 ELMOD2 ENOX2 ETV7 FAM131B FAM167B FAM185A FGF7 FMR1NB FOSB FPR2 FRMD7 GAP43 GFAP GH2 GMFG GNA15
GP1BA GRXCR1 HBEGF HES3 HIGD2B IBTK ICAM5 IFNE IFNGR1 IFNLR1 IGFL4 IRX4 ITGAL KAT6A KCNE1 KCNN4 KCTD16 KDM8 KLHL41 KRTAP4-3 KXD1 LCP1 LHFPL7 LILRB5 LIPN
LOC102723971 LOC107986837 LOC124903372 LPO LRRC10B LRRC25 LRRC55 LRRC75B LY6G5C LY6G6D MCHR1 MFAP5 MPIG6B MS4A4E MSX1 MYC MYF6 MYOG NAA11 NDP NDRG1 NIPAL4 NLRC4 NOTCH2 NPFF
OAZ3 OCM ODAD3 OGDHL OR1F1 OR5B2 OR8A1 OSGIN1 OSR2 P2RY6 PCDHGB3 PDCL2 PDZD9 PECAM1 PERP PHF21A PIP PKDCC PLSCR2 PNMA6F PODNL1 PPFIBP2 PPP1R3A PRIM2 PTPRJ
QSER1 RAD51AP2 RASA1 RASA4 RIPK3 RNF214 RSPH10B RTL1 SAMD7 SEC23IP SEC24B SENP5 SH2D1B SLAMF7 SLC22A24 SLC26A3 SLC37A1 SLC39A5 SLC5A1 SLC6A1 SLC6A17 SLITRK1 SLX1B SMIM26 SPDYC
SPDYE4 SPI1 SPMIP1 SPOCK2 SRPK3 STRA8 SULT2A1 TAF9B TAS2R5 TBX1 TBX3 TCAP TFEC TFF2 TGM1 TICAM1 TM4SF20 TMC8 TMIGD1 TNFRSF11A TNFRSF13B TRIM50 TRPV5 TTLL2 UBE2A
UNC13A UNC93A VN1R1 VPREB3 VPS35 VSTM1 WDR47 WFDC10A XRN1 ZAP70 ZAR1 ZNF134 ZNF317 ZNF467 ZNF470 ZNF486 ZNF708 ZNF792

Silenced gene: CIRBP
